# CPC006 VCAP 24H-ingenol 3, 20-dibenzoate-10.0

Organism: Homo sapiens
Source: Enrichr library LINCS L1000 Chem Pert
Set type: genes differentially expressed after treatment with a drug or compound
Resource: https://clue.io/

Up-regulated or higher (30):
ADCYAP1 BNC2 CBLL1 NMT1 XBP1 CCNA2 EPB41L2 BLOC1S1 HDAC6 CDKN2D CCND1 AKT1 ZWINT TP53 OXA1L ULK2 BEX4 ACTL8 MELK CCDC92 ETHE1 AURKA GPER1 CA4 KIAA0753
DST ACTL7B HESX1 SORBS3 HIGD2A

Down-regulated or lower (13):
TES GABPB1 ATP9A IFNA2 CHMP6 CLCNKB TOR1A NALF2 CAPNS1 GUCY1A2 PTMA CUL9 IGFBP1
